# tapentadol

Organism: Homo sapiens
Source: Harmonizome dataset LINCS L1000 CMAP Chemical Perturbation Consensus Signatures
Set type: small molecule perturbation
Association: gene-small molecule associations by differential expression of gene following small molecule perturbation
Measurement: gene expression by L1000 assay

Increased expression (1):
- PPP1R13B (protein phosphatase 1 regulatory subunit 13B)

Decreased expression (5):
E2F2, HSPA8, TIMM17B, RBM34, BMP4
